Organism: Homo sapiens
Source: Enrichr library RummaGEO DrugPerturbations 2025
Set type: genes differentially expressed after treatment with a drug or compound
Resource: https://rummageo.com/

Up-regulated or higher (1184):
IRGC, AGMAT, CYP27A1, HGFAC, OLAH, UBE3D, VSIG2, GNRH1, MOCOS, POP5, MTMR1, FGFR1, SLC25A25, PIN4, PTHLH, MCTS2, KCNK15, S1PR1, TPM4, TCTN3, H3C7, MAPK8IP1, PDCD4, DRD5, PRSS12,
SEMA6C, PLA2R1, BICC1, ENTPD6, TFPI2, FOXQ1, PRAG1, FBP1, NLRC5, KDSR, UNC13D, OGT, SCRIB, ETS1, ARHGEF1, LONP1, FBL, COL5A2, BTC, NECTIN2, CIMAP3, FBXW11, MAGOHB, MICOS10-NBL1, DNAJC18,
SUPV3L1, AP1M1, CXXC1, BLOC1S2, MARCHF3, CHST3, KHDRBS3, N4BP2L1, CISD2, GGN, ZFAND1, TMEM126A, EXOC2, TMEM150C, LRRC75A, RUNDC3B, RIOK1, CPE, CENPV, LHX9, IFI27, GPAT4, PTGER2, LOX, PTTG1,
MCM3, C1orf52, PRKAG1, SLC3A2, ANKRD30B, ZCCHC3, METAP2, INPPL1, APIP, MCOLN2, STK40, GARS1, COL16A1, NUDT19, TTC1, EFNB2, RIPK2, ERVMER34-1, ABCA3, NSMCE4A, CARD16, MTARC2, FJX1, RASD1, GDF15,
NOL7, RAB38, TIMP3, FAXDC2, HMGCLL1, KRCC1, FGF9, NMNAT1, DDIT4, SGCB, LOXL2, NASP, PEG10, ISLR2, RNF8, PFKM, ZCWPW1, SUN3, YRDC, BMP8B, RPF1, MORN5, DNAI3, NOMO2, GNB4,
SPINDOC, PLPPR2, PCDHGA5, TNFRSF11B, NEFH, MAFF, GDI1, EEF1D, R3HCC1, H1-0, TFAP2E, STK31, ASIC1, PIGL, ELOVL3, CCDC122, REEP1, DUSP6, PAG1, DNM3, SCNN1D, ATPAF1, TSPAN3, TNFRSF10B, SSTR2,
XKR9, IER3IP1, CD302, EFHC1, SLC15A3, RPS6KA2, HINFP, TXNL1, NONO, ADRB2, ZSCAN30, EPSTI1, DERL1, TIMM8A, IRS2, DTD1, PDCD5, IGFBP4, MAT2B, IL10RB, NADSYN1, CELF2, RND3, CD79A, PET117,
PIGH, HLA-A, WNK4, FAM234A, CCDC180, YJU2B, BORCS7, ARHGAP33, SCARA3, PRKCSH, CCDC92, BFSP1, GTF2E2, INTS10, SIX2, ZCCHC18, SLC38A9, RNF183, WLS, PSAT1, EFNB1, TMEM184B, LDLRAD3, MTCL3, NFKB2,
CRYBA2, YBEY, RPP30, SNX15, ATP5F1A, TMEM81, PPP2R2A, CCNJL, ICAM1, FCGBP, RRAGD, FGF14, BLMH, SESN2, SPMAP2L, LTO1, FAM241A, TRIM73, HSD17B3, CNPY4, ZC3H12A, KIF9, COLEC12, CCDC107, RAD9A,
CAV2, FAM13A, GDPD5, GRK5, ZNF250, RPS3, REP15, SLC52A2, METTL25, KSR1, NRP2, YBX1, CDK5R1, TMEM254, TPM2, IGFBPL1, MARK1, PSD3, HDAC8, EPHX4, EVA1C, SPRY2, OLFML2A, THSD1, NHEJ1,
ZNF439, CALCRL, CA13, PRR5L, DPP4, ARHGAP31, TSPOAP1, PRELID3A, NBDY, FYN, PLPP1, HBEGF, TIPE3, ICAM5, CUTC, CCDC59, CACNB1, AHNAK2, SALL2, LMBRD1, ECSIT, BTN2A2, LRRIQ3, JAG1, BACE1,
GRIK5, NPM3, THNSL1, CCNJ, CDKL3, ARHGEF26, CDC34, GSTM3, HAUS1, FOXA3, KCTD21, CCN2, HAND1, SEH1L, SERPINE2, ZNF395, PNMA8A, INSYN2A, DPH5, TGFB2, ACACB, TIMM21, TAF3, SDR16C5, CCL5,
SPCS2, ZNF491, YARS1, PMAIP1, COL4A6, STARD4, TOP1MT, PLEKHO1, NCAPG, HHEX, SYT15B, CD8A, TCAP, KBTBD12, RABGGTB, HNMT, ERI3, MCAM, GRID1, CMTM7, SAYSD1, NES, KCNK7, SMIM30, CEBPG,
GHITM, WDTC1, KHDC1, SH3PXD2A, MUS81, NRSN2, FN1, COLGALT2, MED31, CLIP2, ARHGAP26, CLIC4, POLR2J3, ADTRP, FMNL2, SRRD, MINPP1, CISD1, RASSF10, CRACD, TUBB3, FBN1, PLK3, NDRG1, TRIM28,
BLOC1S5, GUSB, ASAH2B, NFE2L3, NT5DC2, RELL1, PRR18, SMAP2, L3MBTL1, ARHGEF10, AKNA, FST, SLC43A1, SLC7A7, MTHFD1L, SIRAL1, DUSP22, SBF1, STK16, IFTAP, HLA-B, HEYL, PON3, HDAC9, NPC1,
TMEM221, DYRK1B, UPRT, ABCB7, PTEN, ARL3, ESYT1, PGK1, ESPNL, BTG1, UNC5B, CAV1, RXFP4, SH3RF3, RDH5, RIPK1, TRIM35, CRLF2, SLC25A37, ADH5, ASNS, BUD31, HPSE, CCL25, RLIG1,
KYAT1, WRNIP1, ARMC9, KRT81, ZNF530, UGT8, GAB2, NQO2, MARCHF5, RCSD1, ZNF76, ENPP4, CPNE2, PLEKHB1, PDXP, DGLUCY, SLC35F1, MED19, NXN, SPRN, POMT1, CABLES1, SYN2, AJUBA, TBXAS1,
NPIPA9, PTK2B, RNF227, AGA, C17orf75, CHAC1, LEPROTL1, DDX51, ARHGEF28, ACY3, ZNF222, NT5E, QNG1, MAP1LC3B2, FAM221A, RNASEH2B, SERPINB7, CD177, SLC7A2, TLR2, TUBGCP2, IRAK3, S100A4, TMX2, CALHM6,
TOR2A, PCDHGB1, VPS37A, RECK, MZF1, PALLD, TUBA1A, ANKAR, GABPB2, KIF7, EPHB2, RASA4B, SAA2, CACHD1, CXCL8, RRP12, BBIP1, ZPR1, CNTNAP1, NRROS, CFAP119, KLHL2, UNC119, HECTD3, ZNF211,
MOXD1, ZFP82, ERCC8, SGIP1, HMSD, NLRP2, ADPRS, GMPR, MNMIP1, ZHX1-C8orf76, LOC102724428, SYPL1, RMC1, SLC4A4, POLR2F, ABCB1, WT1, COXFA4L3, PLAAT3, NAP1L5, TRIM36, KLC3, RAB41, GPER1, RFX3,
H2AC12, CYB5R4, CH25H, SMIM38, FOXO4, RCE1, CLTCL1, PMM1, TXNL4A, RIMKLA, TPGS2, RCN3, ENDOD1, BPHL, ISCA1, H4C15, BCL2, CT83, GPR55, TIAL1, KRTAP2-3, POLI, RSAD2, SAA2-SAA4, SCCPDH,
CPO, CNN3, MKKS, MIMS1, MTFR1L, SLC45A1, SERPINB8, LY6G5C, SEC31B, HMGN4, TLCD5, BUB1B-PAK6, TLE1, NCF2, UNC13B, C1QTNF1, FAM219A, SLC25A27, RPL36A, GSTA4, BTN2A1, PSMG4, RAB4A, TRAK1, ZFTA,
ABT1, ZNF814, RPL17-C18orf32, KYNU, TRIM74, GBGT1, NMBR, RNF123, ST3GAL3, DPF2, GLIPR1L2, DENND3, COQ10A, CDS2, EFEMP1, SLC1A5, NABP1, MAGEB1, MARS1, ATF3, NDUFAF2, SMIM13, ZSWIM7, VNN1, RBCK1,
TMEM179B, CXXC4, GOLT1A, SNX7, ALG14, INPP5D, KLHL12, PDGFRL, PLCH1, ARHGAP39, LPL, FAM43A, TMOD4, PIWIL4, CCDC102B, CNNM3, PPAN-P2RY11, ZRANB1, RNF220, PCDH20, MRPS6, UBE2G2, POU6F1, CCDC28B, PLAC8L1,
INTS9, OXCT2, FBH1, CABCOCO1, MKNK1, JUN, KLC1, CGAS, MRNIP, MLXIPL, DESI2, EXOSC2, TMEM156, MCRIP1, IDI1, ZNF862, TRNP1, FOLR2, LXN, ATF4, CACNA2D3, BAG2, ZNF416, AFAP1L2, TIMP4,
ZNF511, H2AZ1, TNFSF4, METAP1, TMEM14B, TYMS, NTN5, SLC35F2, TWNK, ASDURF, ACADS, CCDC3, TOX, S100A2, MEN1, ZNF333, ADAM28, RPS4X, ALCAM, PPP2R5B, CA3, ARHGEF2, PTP4A2, PGBD1, ZNF337,
PLEK2, FRA10AC1, ATP6V1B2, UIMC1, LTA, QPCT, PYGB, BTN3A3, DCAKD, METTL2B, IL18BP, SNU13, ARL14EP, FFAR4, KGD4, INSR, RBP3, FERMT2, RTP4, MEX3D, TUBB2A, B3GAT3, RABIF, CDCA7L, IL36R,
RHBDF2, NPM2, FAM161B, DCHS1, AURKAIP1, ADAMTS7, ARMC10, DNAJC15, DPYSL2, KLHL41, ZDHHC16, CWF19L1, NEIL2, FUNDC2, KLK1, NINL, E2F5, RPS12, GPC5, IL17RD, BMPR1B, VNN2, FZD1, EIF2B3, SGCE,
MEF2B, ZNF622, DNAJC9, POLR2G, TRIM41, SNTB1, CX3CL1, GNA15, OSCP1, KCTD17, NANOS3, IER3, CHMP7, CSNK1D, DHRS7B, MTHFD2L, ADIRF, SLC12A7, C1orf50, FBXO36, SMYD3, MARVELD1, RGS2, NKX3-1, TXNDC12,
HMGB2, DGKD, PINX1, UQCRH, CD320, CILP2, TAF12, SLC19A2, PLAUR, PPP3CB, FADS2, NGFR, PDE7B, ESYT3, PDZD11, CA2, PTCH2, SNPH, TUBB2B, GSTT2B, TBC1D20, KRT86, ASB2, KRABD1, NIBAN1,
CSPG5, NEURL1, MXI1, PAPSS1, IFI27L1, ARL16, TMSB10, TMEM258, IGBP1, SARAF, NME1-NME2, TNFSF10, PABPC4, ARHGAP45, CYBA, FCHSD1, KDR, HYCC1, UBE2M, NPM1, YWHAZ, NT5C2, TFPI, ARMH4, FAM89B,
BEND6, CYS1, TMEM121B, GTF2H5, TRAPPC3, KIRREL1, CYP20A1, HEMK2, B3GALNT1, SLC38A2, C8orf76, CORO7-PAM16, PM20D2, ENTREP1, CDKN2D, RHEBL1, GKAP1, NNT, PAPSS2, UBE2D1, GSTP1, CRAT, CEP15, ST3GAL6, GAL3ST3,
ANAPC16, TMEM169, FLNA, TRAPPC4, POLR1B, EEF1A1, SLC17A5, SPIRE1, RGS5, OGA, WFIKKN1, SLC7A8, ATP6V0B, BMP1, GYG2, CSNK1E, EMILIN2, RGS10, SLFN5, DNAJC24, TMEM106A, MDK, YJEFN3, PAQR8, PDE4B,
CDK7, SLC43A3, SELENOS, GPR20, DERL3, CFH, ACTR1A, GLRX2, CLDN23, TNFSF15, KLHL23, VDAC2, MSANTD3-TMEFF1, PSTK, PROB1, CXCL3, ISG15, ULK2, STK17A, FRMD3, NFATC2, EBNA1BP2, ST6GALNAC3, SKOR1, SIX1,
REEP2, LDHB, KCNQ5, ABHD12, ANXA1, TIAM2, TUBB6, GADD45A, GPNMB, MAF1, NMU, TMOD2, PAPLN, GLRX3, C18orf32, ARHGAP18, ZFYVE27, OIT3, GATA6, RHBDD1, PSMC2, MMP14, KLHDC8B, MOCS2, NAT8,
PPP1R12C, EBI3, PCDH18, GSTZ1, SEC11C, FOXP4, TSACC, SLC25A30, EXOSC1, TRAF1, LAMP3, DHPS, IFIT1, PTTG1IP, NDUFC2-KCTD14, CPLANE1, CARS1, HERC5, CTIF, NPFF, DACT3, C5orf63, NPRL2, SCG2, PRKCQ,
ODAD4, ATG16L2, POLR1E, KCTD14, GSTT2, TBC1D3L, CSNK2A2, SEPTIN11, MFSD12, ZC3H10, PLGLB2, UROS, CNNM2, NKAPD1, MRPL48, GRB10, H2BC5, RASA4, PARD6G, AS3MT, NUTM2D, CLU, PPM1E, SERPINI1, SSBP3,
RPL36A-HNRNPH2, OAS2, GNPAT, CPSF4, STAC, IMPA1, PNPLA6, CKS2, DBN1, DHX34, MCOLN3, ANAPC10, ISM2, ATAD1, PLD3, ATP5F1C, PLXNA3, EXT2, STEAP1B, SLC27A3, WTIP, MICU1, GCNA, STXBP1, DGAT2,
ADAMTS3, ATP1B1, C19orf18, ZNF706, WBP1L, UBE2B, S100A3, HSD17B4, PLK2, SMCO2, SMIM24, DDIT3, SPTLC3, BORCS8-MEF2B, CYTIP, TMCC2, SP8, STPG1, TECPR2, NTAQ1, LSM11, HPS1, TNFRSF10A, OASL, GRK3,
PSMB2, PHC2, ANKRD33B, GAL3ST4, PPIH, TBC1D12, CXCL11, DRP2, RCAN1, PYCARD, EFCC1, ALDH7A1, BATF3, CBY1, CELF4, SMIM3, BSCL2, RPL15, FRMD8, EDNRA, NTMT1, ZC3HAV1L, HMGN2, LAS1L, AFAP1L1,
GJA3, IFRD1, NOP16, PDZK1IP1, ADH1C, PILRA, TNXB, ADSL, KCNE5, ARC, FRMD5, IL18, SLCO3A1, TRMT112, H2AC6, LRWD1, CABP7, ZMAT5, PATL2, AMOTL1, FUT4, KANK2, TLN1, ASB6, KLHL29,
MAOB, PTGFR, FNDC4, ELP3, DNER, MBD1, RPRD1A, ZNG1A, PLAU, COCH, DOK7, NECAP2, RUSC2, PACC1, UST, COL4A4, SRR, STAT5A, ACSS1, RTL9, IZUMO4, CSRP2, ENTPD1, MTURN, TTC29,
FAM114A2, INO80C, CLDN15, SLC6A9, SIRT4, MTCL1, EXTL3, RDH12, DKK1, UBTD2, MIEN1, KHDC1L, ACTR3B, SMNDC1, DMAC2, CHKA, HFE, ALDH2, FGF18, AGPAT5, PDCD11, SPACDR, CXCL2, AADAT, EIF3I,
LRRC73, TIGD3, PTPRR, ECHDC1, RBKS, MGAM2, ARSJ, CITED2, LIMD2, CYP24A1, MRAP2, SMIM20, IGFBP3, BTBD19, USP20, DMAP1, MAP6, CD83, SAA4, ELP2, NANP, ABCC4, ZNF606, AMH, CIMIP6,
DR1, PPP1R3C, THG1L, NREP, RLN2, PNMA2, KLF4, IFI44, NRTN, TES, SLC16A12, KCNT2, CLN5, GRAP2, PRXL2A, ARHGEF18, TEKT3, DGAT1, ELOVL1, APBB2, RTCA, ALKBH3, SEPTIN4, DOC2A, SLC25A4,
RAD23A, GIPC2, GPR162, CHUK, SORBS2, TRIB3, RBFOX2, HMGN5, SYNPO, SGK3, FAM89A, MAP1B, STARD8, RRAGC, ZNF397, TMEM35B, TTC4, TTC28, ZNF296, CZIB, ZDHHC6, WNK3, CCDC69, TMEM38B, MEF2C,
DDX50, BAG6, INTS5, PDE4A, ENY2, TNFAIP3, PLPPR3, MTG1, CPT1C, BAG3, CFAP36, SYT15, TMEM39B, C1orf226, SIGMAR1, TNFSF9, C6orf58, SECISBP2, ARL4D, RTN3, RPL5, SEC14L2, DPCD, HNRNPC, CCDC25,
ELOF1, SORD, SLC31A2, GLRB, ZBED8, SERPINB6, TAF6, UQCC3, ABLIM1

Down-regulated or lower (531):
A2ML1 ABCC2 ABTB3 ACSBG1 ACTG2 ADAMTS10 ADCY5 ADD2 ADGRB1 ADGRF4 ADRA1D ADRA2C AGAP2 AGXT AHCYL1 AIFM1 AIFM3 AKR1B10 ALDH1L1 ALX4 AMACR AMPD2 ANKRD2 ANXA2 ANXA4
ANXA9 AP1G1 AP1G2 ARFIP1 ARHGAP10 ARHGAP44 ARL6IP5 ASCL1 ASPDH ASPG ATP6V0D1 ATP8B1 ATP9A BAMBI BCAS1 BEGAIN BEX4 BEX5 BHLHE41 BNC2 BPIFB1 BRIX1 BRSK2 BTG2 BTNL9
C13orf46 C19orf81 C1QTNF6 C1QTNF9B C2CD2 C4A C4B C4B_2 C5AR2 C5orf22 CACNA1B CACNG8 CAMK2N1 CAPZA1 CARD6 CARD9 CASQ2 CBFA2T3 CBFB CBLN1 CBLN3 CCDC120 CCDC169-SOHLH2 CCDC80 CCNB3
CCR1 CCR2 CCR3 CD22 CDCA3 CDH5 CEACAM21 CEACAM6 CEACAM7 CES2 CES3 CFAP99 CFHR4 CFI CHD3 CHML CHORDC1 CIB2 CIB4 CISH CLEC11A CLEC4D CNTNAP2 COL9A3 COPG1
COX7B2 CPLX1 CPNE4 CSDE1 CT45A1 CT45A10 CT45A5 CT45A7 CT45A8 CTPS2 CX3CR1 CXCL17 CXCR4 CYB561 CYB561D1 CYP21A2 CYP26B1 CYP4F8 CYTL1 DCAF12 DDO DDX19A DDX28 DHODH DHRS2
DIO2 DIO3 DIPK1B DMRTA2 DMTN DNAJC21 DNPEP DQX1 DVL3 EHHADH EHMT1 ELFN1 EMX2 ENHO ENTREP2 EPB41L1 EPS8L3 ERG EXTL1 F2RL3 FAM110A FAM174B FAM240C FASN FATE1
FBXL22 FBXO27 FBXO4 FBXW7 FCN2 FCSK FGF12 FGF19 FHIP2B FHOD1 FKBP10 FLT4 FMR1NB FNDC7 FOXF1 FOXN4 FOXP3 FRMD4B FSTL4 FTCD FYB2 GABBR2 GALNT14 GALNT6 GASK1B
GATA4 GBA3 GGT1 GLDN GNAI3 GNGT1 GOLGA8G GOLPH3 GPR132 GPR37 GPRC5A GPX2 GSC GSTO2 GUCY2D H2AC11 H2BC15 H3C7 HAS3 HDGF HMGB1 HMX1 HOGA1 HOXB5 HOXD10
HOXD13 HOXD8 HRH2 HSD17B1 HSD17B14 HSD3B7 IFT70A IFT70B IGF2BP1 IL1RAPL2 IL27 IL2RB INHA INTS6L IQGAP2 IQSEC3 IRF8 IRX4 IST1 ITGB5 ITIH1 IVL JAKMIP3 JPH2 JPH3
KCNAB1 KCNC2 KCND3 KCNH2 KCNMA1 KCNMB3 KCNN1 KCNN2 KCNQ2 KCNS3 KLHDC7A KNDC1 LARGE1 LGI2 LHX1 LHX5 LMCD1 LMO1 LPCAT1 LRFN2 LRRC36 LRRC4B LRRN1 LY9 LYPD1
LYPD6B MAB21L3 MAF MAGIX MAPK10 MATK MCF2L2 MEAK7 MEIS2 MFSD1 MGLL MGST1 MISO1 MISP MLKL MMEL1 MOV10 MPP7 MROH2A MSX1 MTSS2 MUC20 MUC3B MUCL1 MXRA5
MYCL MYO18B NADK2 NAE1 NALF2 NDRG2 NELFA NFATC1 NHLRC3 NKX2-2 NME8 NOB1 NOTCH2NLR NPIPB15 NPPC NQO1 NRXN3 NTSR1 NUDT11 ODF4 OLFM1 OLFML3 OLIG1 OLIG2 OR4M1
OR4M2B OR4N2 OR4N4 OR4N4C OR52E6 OR52N1 OR56A3 P2RY2 P2RY6 PADI1 PADI3 PANX2 PARD3 PARVB PASD1 PAX2 PAX6 PCDHA10 PCDHA4 PCDHB10 PCDHB14 PCDHB16 PCDHB6 PCDHGA3 PDE1B
PDHX PDXDC1 PEX11A PGAP2 PGGHG PHKB PIGR PIR PKIB PKMYT1 PKP2 PLA2G2F PLA2G4F PLCXD3 PLEKHG4 PLEKHS1 PLIN4 PLIN5 PLPP7 PLPPR3 PLS3 PLXND1 PMEPA1 PNMA6A POTEM
POU6F2 PPM1H PPP2R2C PRAME PRDM16 PRIMA1 PRKAA1 PRKCD PRMT9 PRORP PRPS1L1 PSCA PSMA5 PSMB10 PTK6 PTPRS RAB37 RAB6C RAB6D RAB7A RAI2 RAP1GAP RASGEF1A RASL11A RBM47
REPS2 RGS11 RGS19 RIMBP2 RIMBP3 RNASE1 RNASE6 RORA RRAD RSPO4 RSRC1 RXRA SACK1A SAGE1 SALL3 SALL4 SCN8A SCPEP1 SDK2 SDSL SEC22B SELL SEMA5A SERP2 SF3B3
SFMBT2 SH2D7 SH3BP5 SH3D19 SHISA9 SHISAL1 SHMT1 SHROOM4 SIDT1 SKIL SLAMF9 SLC16A5 SLC23A1 SLC25A18 SLC29A3 SLC30A3 SLC39A2 SLC44A4 SLC44A5 SLC4A8 SLC5A12 SLC5A4 SLC5A9 SLC9A5 SMARCD2
SMIM10L2B SMIM22 SNX20 SNX4 SORL1 SORT1 SOX18 SPATA31A7 SPATA31C1 SPATA31C2 SPATA31H1 SPATA6 SPATS2L SPINK8 SPMAP2 SPOCK1 SRC SRMS SRRM3 ST8SIA6 STON2 STPG3 STRA8 STXBP6 SULT4A1
SYCE1 SYN3 SYT16 SYT3 SYT5 SYT8 TACR1 TALDO1 TBC1D26 TBC1D3G TBC1D3K TBX2 TCF7L2 TDRD12 TEX15 TEX19 TFR2 TH TM4SF18 TMC5 TMC8 TMCO4 TMDD1 TMEM121 TMEM131L
TMEM139 TMEM144 TMEM167B TMEM176B TMEM273 TMEM63C TMEM86A TNFRSF8 TNFSF13 TNNI2 TOM1L2 TREML4 TRIM16 TRIM17 TRIM2 TRIM6-TRIM34 TSHZ3 TSKU TSPAN2 TSPYL4 TTC34 TUBB8 UBL4A UGDH UGT1A1
UGT1A10 UGT1A3 UGT1A4 UGT1A6 UXT VAC14 VCX3A VSIG10L VWA5A VWF WEE1 WNT5A WSCD1 WWP2 XKR7 XYLT1 ZDHHC11 ZFP64 ZG16 ZG16B ZIK1 ZNF19 ZNF280A ZNF423 ZNF512B
ZNF556 ZNF595 ZNF597 ZNF705D ZNF723 ZNF77

Set: GSE172494 3 V 1 NICOTINAMIDE HUMAN
Study: GSE172494
